# CRCGN011_HEPG2_24H:A24

Organism: Homo sapiens
Source: Harmonizome dataset Carcinogenome Chemical Perturbation Carcinogenicity Signatures
Set type: small molecule perturbation
Association: gene-small molecule perturbation associations by differential expression of gene following small molecule perturbation
Measurement: gene expression by L1000 assay

phthalic anhydride 1.24 um perturbation at 24 h in HEPG2 (Carcinogenome)

Increased expression (26):
ABCC5, MYLK, MSRA, LCN2, INTS3, MLLT11, RRAGA, NUDT9, LOC122526780, JADE2, CCNF, EZH2, KIF5C, TIMM17B, CHEK2, SDHB, ENOPH1, SDF2L1, DES, DYNC1H1, IQGAP1, COL11A1, MSANTD2, DIPK1A, TNIP1,
HPD

Decreased expression (35):
- NT5DC2 (5'-nucleotidase domain containing 2)
- KDM3A (lysine demethylase 3A)
- CDKN1B (cyclin dependent kinase inhibitor 1B)
- GDF15 (growth differentiation factor 15)
- MRPS2 (mitochondrial ribosomal protein S2)
- TRIB3 (tribbles pseudokinase 3)
- ST6GALNAC2 (ST6 N-acetylgalactosaminide alpha-2,6-sialyltransferase 2)
- IARS2 (isoleucyl-tRNA synthetase 2, mitochondrial)
- LDHD (lactate dehydrogenase D)
- CD58 (CD58 molecule)
- DNTTIP2 (deoxynucleotidyltransferase terminal interacting protein 2)
- PKIG (cAMP-dependent protein kinase inhibitor gamma)
- GNAS (GNAS complex locus)
- DNAJC15 (DnaJ heat shock protein family (Hsp40) member C15)
- ACLY (ATP citrate lyase)
- CDC42 (cell division cycle 42)
- FASTKD5 (FASTK mitochondrial RNA regulator 5)
- RRP12 (ribosomal RNA processing 12 homolog)
- MAB21L1 (mab-21 like 1)
- UCP1 (uncoupling protein 1)
- CCDC85B (coiled-coil domain containing 85B)
- AZGP1 (alpha-2-glycoprotein 1, zinc-binding)
- RLF (RLF zinc finger)
- SLC35F2 (solute carrier family 35 member F2)
- ZSCAN16 (zinc finger and SCAN domain containing 16)
- RBM15B (RNA binding motif protein 15B)
- RASGRP1 (RAS guanyl releasing protein 1)
- NGRN (neugrin, neurite outgrowth associated)
- CPNE3 (copine 3)
- KCNJ2 (potassium inwardly rectifying channel subfamily J member 2)
- ERCC4 (ERCC excision repair 4, endonuclease catalytic subunit)
- CTSD (cathepsin D)
- PF4 (platelet factor 4)
- MCM3 (minichromosome maintenance complex component 3)
- GEMIN8 (gem nuclear organelle associated protein 8)
